Endogenous Mirna Target-Dependent Degradation GSE104648 1
Mus musculus, Enrichr library RNAseq Automatic GEO Signatures Mouse

Study: GSE104648
Set type: genes differentially expressed between conditions of a GEO RNA-seq study

Up-regulated or higher (250):
1600014C10Rik 1810055G02Rik 2310034G01Rik 2810021J22Rik 5730409E04Rik Abca1 Abca3 Abhd4 Acaa1a Acadvl Acd Acsf2 Acyp2 Adamts14 Akna Aldh7a1 Angpt1 Ank1 Ankrd13d Arhgef5 Arl6ip1 Asrgl1 Atf7ip2 Atosa Atp6-ps
Atp6v0a2 Bbx Bcas3 Bckdhb Bend4 Bhlhb9 Birc3 Borcs7 Ca11 Cacna1b Cacna2d1 Ccdc122 Ccdc186 Ccdc71 Ccl27a Cdc25a Cdk2ap2 Cers4 Cgas Chst10 Cldn1 Copb2 Coro7 Cpt1c Cyfip2
Dalrd3 Dcaf11 Dchs2 Dcxr Decr1 Dhrs1 Dhrs11 Dnajb9 Dnajc27 Dnm1 Dock4 Dtx3l Dynlt3 Eefsec Eepd1 Elovl4 Entpd5 Eogt Epb41l4a Ereg Ermp1 Extl3 Fam219a Fbln2 Fbxl20
Fbxo2 Fech Fhdc1 Fyco1 Fzd3 Galnt11 Ganab Gba2 Gcc1 Gm10147 GM10717 GM10722 GM10801 Gm14400 Gm14632 Gnb5 Golga4 Gphn Gprasp3 Gramd2b Grcc10 Gusb Hapln4 Hcn1 Hdac3
Hdac5 Hmgn3 Hoxa10 Hs3st3a1 Hs3st3b1 Hyi Ica1 Ier3ip1 Igf2bp2 Igf2bp3 Igsf3 Igsf9b Ikbke Il1r1 Il1rl1 Il34 Inka1 Itprid2 Kctd4 Klc3 Klf2 Klhdc8b Klhl22 Krabd3 Laptm4a
Dld Letmd1 Lrp10 Lrp5 Manba Map3k2 Mark4 Mecom Mocos Pfn2 Mppe1 Mxd1 Mxra8 Naip6 Napa Nbas Nckap5l Ncoa1 Ndfip1 Nfia Nicn1 Nicol1 Nipal3 Nlgn2 Nmnat3
Nol3 Notum Npepl1 Osbpl7 Panx1 Parp9 Parva Patj Pcdhgc3 Pdcd4 Pdpr Pear1 Phf13 Pi4k2a Pigs Pitpnm1 Plch1 Plod1 Plpp7 Pofut4 Ppp1r9a Ppt2 Prdm2 Tep1 Qars1
Rab18 Ranbp17 Repin1 Rfx7 Rgs17 Rnf111 Rnf181 Rnf215 Robo1 Robo2 Rrbp1 Saa3 Sall1 Samd9l Scamp2 Scyl1 Sel1l Sema3e Sfxn2 Sh3pxd2a Sh3pxd2b Sirpa Slc22a17 Slc25a20 Slc35b4
Slc35d2 Slc36a4 Slc5a3 Slfn3 Smad3 Smarca2 Smim20 Smpdl3b Snap23 Snx13 Spin2c Spry3 Ssh2 Stat5a Stx3 Synpo Syt17 Syvn1 Tada3 Tcf4 Tfdp2 Thtpa Tmeff2 Tmem150a Tmem184b
Tmem50a Tmem50b Tnip1 Trim12c Trim2 Trim44 Tsnax Twist1 Ube4b Usp19 Vamp5 Wasf3 Wbp1l Wdr48 Wdr6 Zfp286 Zfp35 Zfp422 Zfp532 Zfp583 Zfp647 Zfp667 Zfp870 Zmat3 Zmynd8

Down-regulated or lower (250):
Acsl3, Actb, Actr6, Adam23, Adamts2, Agpat2, Angel1, Ankrd33b, Arhgap21, Arhgap4, Arhgef3, Arpc5l, Atp5f1c, Bbs5, Bend6, Carmil1, Cbx5, Ccdc177, Cd24a, Cd81, Cdca7, Cdh23, Cdk4, Cep57l1, Cep83,
Ces1g, Cfap300, Cgref1, Chordc1, Chst11, Cipc, Col11a2, Copz1, Cox16, Creb1, Crebzf, Csf1r, Cul9, Cwf19l1, Dars1, Dcun1d5, Ddx24, Ddx31, Dis3, Dnhd1, Dnlz, Dock9, Dusp12, Dusp18, Dusp4,
Dyrk2, Eda2r, Efcab7, Eml5, Eno3, Erfe, Exosc2, Fabp5, Fam171a1, Fblim1, Fbxo5, Fbxw2, Fcf1, Fkbp3, Fpgs, Fst, Gabre, Garem2, Gcat, Gemin2, Ggta1, Gk, Gli1, Glul, Gm10275,
Gm20541, Gm5619, Gm6166, Gzmm, H2ac10, H2ac11, H2bc12, H2bc14, H2bc22, H4c1, H4c4, H4c6, H4c8, Hacd1, Hat1, Hdac2, Helb, Hpx, Hspa14, Hunk, Rif1, Ipo5, Itih4, Kcnip3, Kcnk5,
Klk10, Lepr, Lfng, Lims1, Lingo3, Lrr1, Ltv1, Ly75, Lypd1, Macroh2a2, Maoa, Map3k9, Mbd3, Med6, Mettl28, Mia2, Mipol1, Mnat1, Mrpl17, Mrpl41, Mrps17, Mrps2, Mrrf, Mthfd1, Myo1a,
Ndufa8, Nedd1, Nek6, Nln, Nmral1, Nop58, Nsmce3, Ntmt1, Nudt5, Lnpk, Ola1, Optn, Orc4, Otud1, Papola, Pbld2, Pde11a, Pde3a, Pdss1, Pgm5, Phactr1, Ccn3, Poglut2, Pola1, Poldip3,
Ppa1, Ppil4, Ppm1a, Ppp1r11, Prdm16, Prex1, Prim1, Prkag3, Prkn, Prl7a1, Prodh, Prpf40a, Psmb7, Psmd14, Psmd5, Ptpa, Pus7, Pwp1, Rad1, Rapgef1, Rbm17, Renbp, Ret, Rexo4, Rnf43,
Rpf2, Rpgr, Rpl35, Rpl35rt, Rpl36a-ps3, Rpl5-ps1, Rpp38, Rpp40, Saal1, Sap30, Scg5, Sephs1, Set, Setd3, Sgpp1, Sgsm1, Shank3, Sirt1, Six1, Skp2, Slc25a47, Slc8a3, Smug1, Snai3, Snapc4,
Snrnp48, Sp3, Spin4, Spout1, Sqle, Srsf5, Ssb, Ssna1, St6galnac4, Stac, Stk3, Stk39, Stkld1, Stxbp5, Sulf2, Surf2, Surf6, Suv39h2, Synj2bp, Tceal8, Tgfbi, Thrb, Timcc, Tmem123, Tmem63c,
Tmem70, Tmpo, Tnnc2, Trip6, Trmt11, Trmt5, Trub2, Tspan17, Ubac1, Ubash3b, Ubl4a, Vav2, Vav3, Vrk1, Wdr43, Wdr5, Wdr70, Yae1d1, Yme1l1, Zbtb6, Zfp105, Zfp112, Zfp961, Zfp992, Zfp993
